BRD-K37764012_PF-3758309_HA1E_24_h_3.33_um
Homo sapiens, Harmonizome dataset LINCS L1000 CMAP Signatures of Differentially Expressed Genes for Small Molecules

Set type: small molecule perturbation
Association: gene-small molecule associations by differential expression of gene following small molecule perturbation
Measurement: gene expression by L1000 assay

Increased expression (38):
- 1060P11.3
- ADH1B (alcohol dehydrogenase 1B (class I), beta polypeptide)
- ADIRF (adipogenesis regulatory factor)
- ALDH3A2 (aldehyde dehydrogenase 3 family member A2)
- ANK3 (ankyrin 3)
- ATP1A2 (ATPase Na+/K+ transporting subunit alpha 2)
- CCND2 (cyclin D2)
- CES1 (carboxylesterase 1)
- CLU (clusterin)
- COL4A3 (collagen type IV alpha 3 chain)
- CPT1A (carnitine palmitoyltransferase 1A)
- CXADR (CXADR cell adhesion molecule)
- CXCL14 (C-X-C motif chemokine ligand 14)
- DDB2 (damage specific DNA binding protein 2)
- DUSP1 (dual specificity phosphatase 1)
- EMP2 (epithelial membrane protein 2)
- EPAS1 (endothelial PAS domain protein 1)
- GDF15 (growth differentiation factor 15)
- H1-2 (H1.2 linker histone, cluster member)
- H2BC12 (H2B clustered histone 12)
- H2BC12L (H2B clustered histone 12 like)
- H2BC5 (H2B clustered histone 5)
- HSPA1A (heat shock protein family A (Hsp70) member 1A)
- ITPR3 (inositol 1,4,5-trisphosphate receptor type 3)
- KDM5D (lysine demethylase 5D)
- MYO6 (myosin VI)
- NELL2 (neural EGFL like 2)
- NFIB (nuclear factor I B)
- NQO1 (NAD(P)H quinone dehydrogenase 1)
- OLFM1 (olfactomedin 1)
- P4HTM (prolyl 4-hydroxylase, transmembrane)
- REEP1 (receptor accessory protein 1)
- RPS4Y1 (ribosomal protein S4 Y-linked 1)
- SAXO6 (stabilizer of axonemal microtubules 6)
- SORBS1 (sorbin and SH3 domain containing 1)
- SYNM (synemin)
- TOB1 (transducer of ERBB2, 1)
- USP7 (ubiquitin specific peptidase 7)

Decreased expression (81):
- ACAT2 (acetyl-CoA acetyltransferase 2)
- AK4 (adenylate kinase 4)
- ALOX5 (arachidonate 5-lipoxygenase)
- BHLHE41 (basic helix-loop-helix family member e41)
- BNIP3 (BCL2 interacting protein 3)
- CA12 (carbonic anhydrase 12)
- CBS (cystathionine beta-synthase)
- CD14 (CD14 molecule)
- CD200 (CD200 molecule)
- CDH2 (cadherin 2)
- CDH6 (cadherin 6)
- CDK14 (cyclin dependent kinase 14)
- CLEC2B (C-type lectin domain family 2 member B)
- COL1A1 (collagen type I alpha 1 chain)
- COL6A1 (collagen type VI alpha 1 chain)
- COL6A2 (collagen type VI alpha 2 chain)
- CREB1 (cAMP responsive element binding protein 1)
- CTSS (cathepsin S)
- CXCL8 (C-X-C motif chemokine ligand 8)
- CYBB (cytochrome b-245 beta chain)
- DDIT4 (DNA damage inducible transcript 4)
- EIF4EBP1 (eukaryotic translation initiation factor 4E binding protein 1)
- ENC1 (ectodermal-neural cortex 1)
- ENO1 (enolase 1)
- EPHB2 (EPH receptor B2)
- FABP7 (fatty acid binding protein 7)
- FAM162A (family with sequence similarity 162 member A)
- FCGR1BP (Fc gamma receptor Ib, pseudogene)
- FKBP10 (FKBP prolyl isomerase 10)
- FRY (FRY microtubule binding protein)
- GALNT6 (polypeptide N-acetylgalactosaminyltransferase 6)
- GLRX (glutaredoxin)
- GTPBP8 (GTP binding protein 8)
- HK2 (hexokinase 2)
- HMGCS1 (3-hydroxy-3-methylglutaryl-CoA synthase 1)
- IER3 (immediate early response 3)
- IGF2BP3 (insulin like growth factor 2 mRNA binding protein 3)
- IGFBP3 (insulin like growth factor binding protein 3)
- IGHM (immunoglobulin heavy constant mu)
- LAMP5 (lysosome associated membrane protein 5)
- LMO4 (LIM domain only 4)
- LOC100505650
- LOX (lysyl oxidase)
- LOXL1 (lysyl oxidase like 1)
- LRRC17 (leucine rich repeat containing 17)
- MCM3 (minichromosome maintenance complex component 3)
- ME1 (malic enzyme 1)
- MEIS1 (Meis homeobox 1)
- MEIS2 (Meis homeobox 2)
- MNDA (myeloid cell nuclear differentiation antigen)
- MYO10 (myosin X)
- NREP (neuronal regeneration related protein)
- P4HA1 (prolyl 4-hydroxylase subunit alpha 1)
- P4HA2 (prolyl 4-hydroxylase subunit alpha 2)
- PFN2 (profilin 2)
- PHGDH (phosphoglycerate dehydrogenase)
- PKIG (cAMP-dependent protein kinase inhibitor gamma)
- PLOD2 (procollagen-lysine,2-oxoglutarate 5-dioxygenase 2)
- PROM1 (prominin 1)
- PYCR1 (pyrroline-5-carboxylate reductase 1)
- QPRT (quinolinate phosphoribosyltransferase)
- RHOBTB3 (Rho related BTB domain containing 3)
- S100A9 (S100 calcium binding protein A9)
- SERPINE1 (serpin family E member 1)
- SLC16A3 (solute carrier family 16 member 3)
- SNX10 (sorting nexin 10)
- SPARC (secreted protein acidic and cysteine rich)
- ST3GAL6 (ST3 beta-galactoside alpha-2,3-sialyltransferase 6)
- TCN1 (transcobalamin 1)
- TENT4A (terminal nucleotidyltransferase 4A)
- TFRC (transferrin receptor)
- THBS2 (thrombospondin 2)
- TMEM45A (transmembrane protein 45A)
- TNFSF10 (TNF superfamily member 10)
- TPM4 (tropomyosin 4)
- TRAM2 (translocation associated membrane protein 2)
- TRAPPC3 (trafficking protein particle complex subunit 3)
- UCP2 (uncoupling protein 2)
- VCAN (versican)
- XIST (X inactive specific transcript)
- ZBED2 (zinc finger BED-type containing 2)
